GPR26 knockdown 96h HEPG2
Homo sapiens, Enrichr library L1000 Kinase and GPCR Perturbations

Set type: genes differentially expressed after knockdown, knockout, mutation or overexpression of the named gene
Resource: https://clue.io/

Up-regulated or higher (300):
PLAC1, FKBP2, TRPC5, MAPK4, TMEM177, SNORA21, PLEKHM1, GINS4, GDF15, DYM, TTF1, MOK, MT1H, LINS1, RADX, EMX1, GPX5, PRPF4, PRDM11, LOC389906, SHANK1, PEX14, H2BC13, BARX2, DLGAP1,
PPM1A, HMBOX1, SPTBN5, POU2F2, ANKRD1, ARFGAP3, GABRR1, SERPINB8, CAPN11, KTN1, PARP8, FAM76A, CENPC, OR1G1, ZNF549, TIMM17B, GABRD, NUP133, MYOM2, LOC388796, YAP1, IHH, ZNF780B, CHRM4, SYT2,
HAUS2, FLT3, ADH7, LILRA4, FN3K, PSMD5, G6PC2, KRT8, AP1M2, PDYN, APPL1, SLC39A1, ARIH1, HTR1B, RPL6, MYBPC2, MAP6D1, ANKLE2, PSG6, NISCH, ADRB3, NUDT13, NDOR1, STMN4, SIPA1L1,
SLC66A1, SUN1, TULP2, CMTR1, EAPP, HERC4, PDE3B, SLC19A4P, ZNF507, NEB, RFX1, TAS2R14, NUDT7, GLRB, CDADC1, ATP2B3, KHDC4, ZNF468, CHRM5, CCDC134, ATP6V1C1, PDHA2, ADCYAP1R1, TEX13B, ZBTB17,
ALG12, ADNP, ARTN, SLC25A30, OPRD1, NPM3, NCBP3, TM2D1, RBMXL2, KCNJ10, HOXB6, UBE2L6, AFG2B, KISS1, MMP20, IKBKB, ZNF571, PURG, HIP1R, BORCS8, PRPF40A, FBXO3, LGALS13, SMC1A, SLC35A3,
AKAP11, GRAP2, CYP2U1, CHAT, FETUB, MAN1A2, XIST, SIRT4, BTN2A3P, MLNR, SPCS3, RGS6, ANAPC13, PDE8A, C1GALT1C1, DTNA, MPO, GPR63, SPAST, ZNF205-AS1, GPLD1, H4C1, STXBP5L, NIPAL2, FLJ11292,
TESK1, GABRQ, ULK4, PAX1, ATP2B2, KIF17, GAD2, CSNK1E, EPB41L4A-DT, RGS10, KCMF1, HOXA11, CACNA1E, RAB3GAP1, ARVCF, PRSS50, GNL3L, TPRA1, ANKRD36, GPM6A, PRRG3, SSX7, RARB, NPBWR2, EMC2,
PIGG, ANGPT1, SPRR3, UFL1, DUSP21, SIK3, ICOSLG, RHPN1-AS1, SPIN2A, IL17A, ADGRL4, PREP, PMS2P4, CREB3L1, PAX2, CTNND2, SS18L1, UCKL1, ZBTB44, LOC81691, TTF2, C3orf52, CNTN5, TACR1, TCP10L3,
KCNC1, MAGEA8, MUS81, CRYBB2P1, GATA2, MRE11, ULK1, ART4, NOS1, MTRR, H4C6, TEX11, ARL5A, GJA8, FOXA1, NPY2R, ARHGEF4, RRAGB, PIBF1, FBXO22, CLCN4, CRYBA1, KIF14, TUBB7P, NDUFB7,
MAPK8IP1, ANKRA2, TGFB2, MAGEC1, SH3BP5, MCTP2, BRAF, TSHB, SOCS2, LAMP1, PDPR, ZNF282, SLC8A1, IL25, ATP1B1, CBX2, SERPINF2, MAGEB4, LSM4, CD93, PYGL, GTF2H3, GJA9, SLC14A2, SAMSN1,
BFSP2, LPAL2, TNMD, SLFN12, TAS2R3, CERNA1, DNMT1, VPS35, SCN10A, APAF1, OR7A10, ZMYM1, RSRP1, SEPTIN10, ETFA, SLC5A7, OBSCN, IFT46, KCNE2, GML, IQCH, GGPS1, EPM2A, FSTL3, MCOLN1,
REV1, MYF5, BAIAP3, FHL1, GRIK5, INHBC, AFAP1, ESPN, CR2, LY9, SGCB, CPEB3, ENTPD5, USP27X, GJD2, CDK7, ARNT2, CUL4A, ZNF215, ESM1, HOXD1, TCTN1, CCDC87, TDRD12, PRMT8

Down-regulated or lower (300):
ABCC3, ACADVL, ACOT11, ADAM19, ADCY1, AHSP, ALOX12B, ANAPC2, ANKH, ANKS1B, ANO1, ANXA4, APOE, ARF4, ARHGAP1, ARHGEF10L, ARHGEF11, ARHGEF26, ARHGEF3, ARHGEF5, ARMC8, ARMCX5, ARNT, ASF1B, ATF7,
ATG14, ATN1, ATP6V1B2, ATP6V1D, ATXN7L1, AURKAIP1, BIN1, BIRC5, BIRC7, BORA, C11orf58, C1QA, CACFD1, CASC3, CASZ1, CCDC33, CCDC81, CCR10, CDA, CDC42EP2, CDKN2A, CENPT, CFAP410, CLCNKB, CLTC,
CLUH, CMKLR1, CNOT4, COQ3, CPLX2, CPTP, CREBBP, CREBL2, CRYBG2, CT62, CXCL2, CYB561D2, CYP2W1, DCAF7, DDHD2, DEF6, DEFB4A, DHX38, DIS3, DNMT3B, DPF3, DSC3, DUSP3, EDEM1, EIF3F,
EIF4EBP2, EPB41L2, ERMP1, ESR1, ETFB, EXTL1, F2RL2, FAM53B, FAM66D, FGF3, FLT3LG, FLVCR2, FOXO4, FRMD4A, GAB1, GABRG3, GCHFR, GCNT2, GDPD3, GEMIN4, GNRH2, GNS, GOLT1B, GP5, GPI,
GPR25, GPR35, GPRIN2, GRK2, GUSB, HACL2, HDAC1, HIGD1A, HLA-DOA, HSD17B10, ICAM1, IGSF9B, IK, INSL4, IP6K1, IST1, ITGB8, ITPR3, KARS1, KAT6A, KAT6B, KCNAB3, KCNC2, KCNK7, KCTD2,
KDELR2, KDM4C, KEL, KIF25-AS1, KLHDC8A, KLK15, KRT23, KRT3, KRT33B, KRT6B, LBR, LCAT, LHX5, LOC100507630, LRRC8E, LSM14A, LY6G6C, MALT1, MAP2K2, MBD2, MID1IP1, MLEC, MLLT10, MMP15, MOSPD3,
MPP3, MRPS30, MSRB1, MTA1, MYBBP1A, MYO1E, NAA38, NCKIPSD, NDC1, NEU2, NFYC, NIN, NMRK2, NOL9, NPR2, NRP2, NTN3, NUBP2, NUDCD3, NUP205, OPHN1, OVOL1, PACS2, PCBP3, PCDHB6,
PCNA, PCSK6, PDLIM2, PFDN1, PFKP, PHB2, PIGO, PIGR, PIK3C2A, PKMYT1, PLCH1, PLEKHA4, PLPP3, PMS2P2, PNPLA2, POFUT2, PPARA, PPARD, PPARGC1A, PRDM8, PROSER1, PRR3, PRSS53, PSMB9, PSME1,
PTPRS, PUM2, QPRT, RABL3, RBBP9, RCE1, RDH8, RENBP, RHAG, RHBDF2, RHD, RNASE4, RNASEL, RNF185, RNLS, RPL11, RPL14, RPN1, RPS13, RPS26, RPS3, RPS3A, RPS6, RSRC1, S100A6,
SCN5A, SCP2, SEC13, SEC24C, SETD2, SF3A3, SF3B3, SLC11A1, SLC11A2, SLC15A3, SLC16A5, SLC29A3, SLC35F5, SLC37A4, SLC5A5, SLCO2B1, SLITRK3, SMAD5, SMARCA4, SMARCD2, SMURF1, SND1, SNIP1, SOCS6, SPAG7,
SPHK2, SPI1, SPTLC3, SRF, STIM1, STK24, STMN1, STXBP2, TAGLN, TAL1, TAOK2, TBC1D29P, TBPL1, TBX10, TCF15, TCF3, TCL6, TMEM109, TMEM243, TMSB4Y, TNFRSF9, TOMM70, TPI1, TRAF2, TRBC2,
TUFM, TYMS, UCP3, UNC119, UPF3B, UPK3A, UQCRC2, UQCRFS1, USF2, USP14, USP49, USP8, UTP14C, VIPAS39, VPS9D1, VRTN, WNK1, WRAP53, XBP1, YJU2, ZDHHC18, ZMYND8, ZNF444, ZNF768, ZSCAN2
